Organism: Homo sapiens
Source: Harmonizome dataset Carcinogenome Chemical Perturbation Carcinogenicity Signatures
Set type: small molecule perturbation
Association: gene-small molecule perturbation associations by differential expression of gene following small molecule perturbation
Measurement: gene expression by L1000 assay

Increased expression (248):
E2F2, ANO1, ABCC5, XPNPEP1, GPER1, HDGFL3, TERT, RELB, MOK, STIMATE, PLS1, CCL2, CBR3, CLPX, HOXA10, MAMLD1, DYNLT3, CASP2, P4HTM, PPARG, ADRB2, DNAJB2, HERC6, GSTZ1, CHMP6,
ADGRE5, LPAR2, AXIN1, AGL, TIAM1, NR1H2, NUDT9, GARRE1, ZNF589, CYCS, EPHA3, CDPF1, PEX11A, EPN2, MAP7, CEBPD, IGFBP3, PRKCH, GALR2, DENND2D, GFOD1, FZD7, ADRA1D, HTN3, MYBPC2,
FGF8, GPATCH8, UTF1, DIABLO, PHLPP1, RRAGA, PHF2, GPR25, GRIN2D, POLE2, IRGC, SHH, NMUR1, MATN2, INSL6, ZFYVE21, SOX1, COL21A1, FN3K, SATB1, SEMA3A, OR1D4, FSCN2, CHN1, SPATA6,
GPR68, LRRC3, HLA-DRB4, RAMP3, PCDHGA11, KRT13, SOX30, ATP1B4, PLLP, H4C7, CDX4, VSIG10, UPP1, AMDHD2, FOXD3, HOXD12, LGR4, COL19A1, SMR3B, UPK1B, NAP1L2, CCL1, OR7A17, ZNF516, HEBP1,
CBARP, FAM174B, APOBEC3F, SCRT1, PPP1R13B, CNPY3, NACA2, FBXO24, BCO1, PAF1, MYH13, CA10, OSR2, AIG1, CFAP44, AMH, SSTR1, HS3ST3B1, DDX4, OMP, CFAP46, CDK4, COQ8B, BRINP3, WNT2B,
RASL10A, ABCG2, ZFP91, LBX1, SGPL1, RLN2, PSMC3IP, ARAF, GPR63, FOXE1, EMC10, LHX5, DCAKD, ZNF343, PPP1R37, EZH2, KERA, SNCA, CCDC40, EDNRA, NKX2-8, ANGPTL7, HIGD1B, ADGRB1, CDH20,
HOXD13, WNT1, NEUROG3, EIF5A2, RAB31, RAD21L1, LMTK2, RXFP3, TNFRSF9, HTN1, CNTN6, TRMT9B, PURG, SMR3A, TBCCD1, ARMCX5-GPRASP2, NPAS3, FAM131A, ZMAT5, SPATA2L, CSF2RA, RAMP2, POU1F1, S100G, LEFTY2,
LCOR, TRPC5, RAPSN, PHKG1, CST4, NPAS2, DIRAS2, GRIA4, DOT1L, NUP133, RAB20, GPR137B, SGCG, SOX3, ZP2, KCNAB3, GUCY2F, EFHD2, TSPAN2, MYOM2, CRTAM, PRDM16, KCNC3, KCND1, RORB,
DMRT1, HCN4, ZNF493, LTC4S, NLGN4X, FAAP20, GRTP1, AP4M1, CCDC82, LGALS13, CHRNE, KCNK13, HOXB8, SELE, NEU2, HYOU1, SEC22B, DKK2, PAOX, CLDN1, SEC14L4, UPK3A, MSH4, OPRD1, MAGEL2,
MTA2, PMP2, PARPBP, LIN7A, DNAH17, CRHR2, LFNG, LIM2, NTS, SLITRK2, VPS50, KCNE1, PLCE1, CRYBA2, ULBP2, HOXA11, NPY4R2, PPIAL4H, SLC25A16, LIN28A, CER1, CATSPERG, WNT7B

Decreased expression (61):
- HERPUD1 (homocysteine inducible ER protein with ubiquitin like domain 1)
- DHRS7 (dehydrogenase/reductase 7)
- GNAS (GNAS complex locus)
- ABCB6 (ATP binding cassette subfamily B member 6 (LAN blood group))
- SLC5A6 (solute carrier family 5 member 6)
- UGDH (UDP-glucose 6-dehydrogenase)
- GOLT1B (golgi transport 1B)
- DSG2 (desmoglein 2)
- CDC20 (cell division cycle 20)
- CD320 (CD320 molecule)
- LAP3 (leucine aminopeptidase 3)
- TRIB3 (tribbles pseudokinase 3)
- IARS2 (isoleucyl-tRNA synthetase 2, mitochondrial)
- DNTTIP2 (deoxynucleotidyltransferase terminal interacting protein 2)
- PCNA (proliferating cell nuclear antigen)
- CCNB2 (cyclin B2)
- THAP11 (THAP domain containing 11)
- ZMIZ1 (zinc finger MIZ-type containing 1)
- HAT1 (histone acetyltransferase 1)
- CASP7 (caspase 7)
- PGM1 (phosphoglucomutase 1)
- DERA (deoxyribose-phosphate aldolase)
- DNAJA3 (DnaJ heat shock protein family (Hsp40) member A3)
- YME1L1 (YME1 like 1 ATPase)
- LOC124907782 (dual specificity protein phosphatase 22)
- TLCD3A (TLC domain containing 3A)
- PKIG (cAMP-dependent protein kinase inhibitor gamma)
- MAP4K4 (mitogen-activated protein kinase kinase kinase kinase 4)
- CSK (C-terminal Src kinase)
- ITGAE (integrin subunit alpha E)
- CAB39 (calcium binding protein 39)
- NRIP1 (nuclear receptor interacting protein 1)
- DNM1L (dynamin 1L)
- NR2F6 (nuclear receptor subfamily 2 group F member 6)
- SPATS2 (spermatogenesis associated serine rich 2)
- RALA (RAS like proto-oncogene A)
- GGH (gamma-glutamyl hydrolase)
- SLC7A5 (solute carrier family 7 member 5)
- P2RX5 (purinergic receptor P2X 5)
- HSD17B11 (hydroxysteroid 17-beta dehydrogenase 11)
- THAP12 (THAP domain containing 12)
- LDHD (lactate dehydrogenase D)
- CEP170 (centrosomal protein 170)
- ZW10 (zw10 kinetochore protein)
- FCHSD2 (FCH and double SH3 domains 2)
- CCDC92 (coiled-coil domain containing 92)
- CTNNBL1 (catenin beta like 1)
- HAUS3 (HAUS augmin like complex subunit 3)
- DEFA6 (defensin alpha 6)
- NELFCD (negative elongation factor complex member C/D)
- SMARCAL1 (SNF2 related chromatin remodeling annealing helicase 1)
- RECQL (RecQ like helicase)
- ITGB1BP1 (integrin subunit beta 1 binding protein 1)
- CHCHD2 (coiled-coil-helix-coiled-coil-helix domain containing 2)
- TLR4 (toll like receptor 4)
- SLC38A2 (solute carrier family 38 member 2)
- RTN4 (reticulon 4)
- PPT2 (palmitoyl-protein thioesterase 2)
- NDUFA7 (NADH:ubiquinone oxidoreductase subunit A7)
- LYN (LYN proto-oncogene, Src family tyrosine kinase)
- CMPK1 (cytidine/uridine monophosphate kinase 1)

Set: CRCGN009_HEPG2_24H:C16
thioacetamide 5.05 um perturbation at 24 h in HEPG2 (Carcinogenome)
